Organism: Homo sapiens
Source: CM4AI KOLF21J CRISPRi Gene Perturbation Atlas, Harmonizome

Up-regulated genes (217):
FBXL13 SERPINB4 GPR52 ISL2 ACOT1 RSPO1 TINAG CA1 CCR8 ACAD8 OTOR TCN1 CFAP20DC PCDHA5 GMPR2 ABCB11 TMEM207 LST1 ZBED3 CPM AGT IL9R STX11 FGFBP2 DEFB135
LRRC10B MXI1 TACR2 TSPYL5 HCRTR2 GJB3 SPEGNB LIX1 CTF1 FMR1NB TBR1 RAB7A RNF215 IL1R1 KIF13B SLC34A2 FKBP1C FIMP1 SUMF2 OR5H2 CGB7 PSKH2 FIBIN CRB1 CCDC87
FGD2 RPAP1 NR5A1 CLDN22 FGF18 WDFY4 NUDT14 ITIH2 ANGPTL3 SOD1 PRRT1B MIOX C8orf90 PRSS56 THSD8 TMEM119 DMRTB1 HSD17B7 NLRP3 KAT2B NUAK1 DRD2 THSD1 ADGRG7 DCT
TEX50 SLC23A1 OR13G1 PRKAB2 COPZ2 TMX3 FETUB GAS2L2 OIT3 SCNN1G HBA2 CLEC1A GJA9 LPAR5 FABP9 CEBPE GRM4 ESCO2 EIF2S3 CNTN6 ARHGAP28 LOC107986837 CST7 ZFP69B SLFN11
PHF21B IQSEC3 HTR2B NCR3 TAL2 H3C14 TMEM235 PCDHB5 PRSS33 ZPBP GOLGA8K TNFSF18 TSPYL6 SPRR2G TAF7L CUX1 FOXC2 MEOX1 LANCL3 CLCNKB ZNF492 CTXN2 SALL4 TMEM176B ARHGAP6
HSF2 FCN1 PRR22 TRIM34 GDPD3 MSX2 TF NIPAL4 NKX2-6 CXorf49C CABCOCO1 CSH2 WNT7A XCL1 IL21R IL22RA1 MMS22L MYH2 CSTA HNRNPH3 ELOA STPG3 RNF122 MIA PCDHGA6
RAB36 OR51T1 XKRX ELFN2 ACER1 DMRTC1 MYH6 NUBPL ADRB2 IFIT1B MUC5B MT1B TBL3 PGAP6 CTDSP1 FAM25C SRPX2 PPEF2 KCNK15 PEAK3 CFAP157 SMIM35 HPS1 NEK11 CARD9
FAIM2 ZNF285 UGT2B11 DCTN2 PARP15 COL4A5 DRG1 FAM9C APOF TYROBP CCDC185 HOPX SPATA31G1 BIRC3 LRRC71 MYL5 IL40 ME2 MLN SLAMF6 EXTL1 MYOM3 PDILT GPR82 INSRR
KIF2B MYO1G TMIGD1 SLC30A4 KRT222 CFHR3 FEM1C DMRT1 VCX3B CHRD SSTR5 PTCRA GOLGA6L4 PIWIL3 PLVAP SDR39U1 P2RX2

Silenced gene: ANKRD13B
